Organism: Homo sapiens
Source: Enrichr library LINCS L1000 Chem Pert Consensus Sigs
Set type: genes differentially expressed after treatment with a drug or compound
Resource: https://maayanlab.cloud/sigcom-lincs/#/Download

Up-regulated or higher (246):
SMC1A, TNNI1, SLC6A8, BCAT1, DPM3, SGCB, CCK, NES, ABHD4, IGFBP4, SELL, PTH2R, CST3, KCNE4, DAAM2, RCN2, TOX, TNNI2, IL11RA, GATA3, MSRA, TAP1, FEZ1, ERAL1, MMP9,
HPGD, WT1, RABEP2, TMEM176B, HLA-DPA1, PAX5, BCL11A, LPAR1, G6PD, SORBS3, PCDH9, ENPEP, PCK2, DKK3, PPP2R3C, PLPP3, HACL2, PAN2, REX1BD, EXT2, CXCL10, COMT, FGFR3, ITM2C, RPP38,
MTTP, AQP4, CAPNS1, AUTS2, DNAJA3, PDE4B, HOMER3, S100A8, LY75, LAMP3, PLK1, SNCA, PLCB1, DIPK1A, LMO2, CORO1A, MAB21L2, LY6D, SERPINI1, NXT2, CLTB, MAST4, FSCN1, ATF3, TRIM28,
PHIP, EBI3, FEZ2, ALDH3B2, GMFG, AK4, PTX3, HMGB3, CYTL1, DCHS1, PMP22, SACS, SLC7A11, HOPX, KRT6A, PBLD, CTPS1, SLC14A1, OBSL1, EGLN3, NRN1, RIPOR2, PTDSS1, VSNL1, COL5A2,
MARCKSL1, CYB5R2, ACKR3, AQP3, MYL6B, PBX1, KRT5, GSTZ1, SCG2, SERPINB5, CLCA4, SLC35A5, TRIM44, TERT, SMARCC2, DENND1B, TYRP1, SPATA20, IGLL1, NNMT, ACYP2, HBB, REEP5, SAE1, GRB7,
STK25, SELENBP1, CTSH, CRELD2, GSTP1, CCL19, CRHBP, TARBP1, PSMB10, CAPN3, GAL, ENC1, PLVAP, PRKD3, KYNU, CD74, CD22, BACE2, SORBS2, ARL14, CXCL12, NASP, CBS, FAM171A1, PPIB,
RNF128, ITM2A, SLC2A5, FXYD3, MSLN, PGAP3, FGG, GRIA2, KRT14, ECM1, SPRR1B, CD200, PLTP, CA2, SUPV3L1, CCNF, MEIS1, PRAME, SSBP2, CP, PAPSS2, CCL2, SPRY2, GCH1, CLIP3,
PSMB9, TNC, SCRG1, RASGRP3, SPINT2, LDB2, DUSP2, ETV5, LANCL2, CD40, KRT6B, KRT7, KRT13, SELE, XBP1, ADGRG2, AHCY, GBP2, PAK4, GCDH, HLA-DRB1, TTN, KRT17, SCPEP1, TMEM176A,
ETNPPL, GRB10, CXCL9, ATF5, ANPEP, GALNT6, GBP1, CLCA2, CHI3L1, SYT1, MXRA5, FABP1, SCYL3, NPTX2, NCOA3, CHD1L, RRP12, DHRS2, SERPINH1, ERAP2, PABPC4, UBE2C, POU2AF1, JUP, HMGA1,
COG2, NRGN, PDE2A, FOXJ3, HSD17B2, HLA-DRA, XCL1, CLEC11A, CENPE, MEF2C, TLK2, C2, COXFA4L2, GTPBP8, AK5, RPS6KA2, ST3GAL5, CCR7, SPRED2, ACAA1, CDKN1A

Down-regulated or lower (248):
ABHD11, ABHD3, ACOT9, ACSL1, ACTB, ADH1B, ADIPOQ, ADIPOR2, ADM, ADORA2B, AKAP12, AKAP9, AKR1C2, ALDH1A1, ALDH1A3, ALDH2, ALOX5, ALOX5AP, ANKRD28, ANXA1, ANXA3, AP2B1, ARHGAP29, ARHGEF28, ARL5A,
ASRGL1, ATP6V1D, BAD, BAG3, BBOF1, BICC1, BICD2, BMP4, C6, CACNA1A, CADM1, CAPN2, CARD10, CAV1, CAV2, CCL20, CCN2, CCR2, CD1E, CD36, CD55, CDCP1, CDS1, CEACAM6, CEP57,
CFLAR, CISH, CLDN3, CLDN4, CLGN, CLIP2, CNN3, COG7, COL21A1, CRISP3, CRYAB, CRYBG3, CSGALNACT1, CST6, CWH43, CXCL5, CYP51A1, DCN, DDAH1, DEGS1, DFFA, DNAAF1, DPP4, DSE, DSG2,
E2F2, EDN1, EFR3A, EIF2S3, ELF3, EPB41L4B, EPCAM, F3, F5, FAM114A1, FASN, FBLN1, FBN2, FMO2, FSD1, FZD1, G3BP2, GANAB, GFPT2, GNA11, GNAI1, GNG11, GPRC5A, GSE1, GSR,
GTF2IRD1, GULP1, HEBP2, HERPUD1, HLA-DQA1, HMGCR, HMGCS1, HNMT, IDH3A, IFT57, IL6ST, IMPA2, IRS1, ISG15, ISOC1, ITGA6, ITGAE, ITGAV, JMJD6, KCTD12, KLHDC10, KLK12, KRT19, LAMA3, LAMB1,
LCN2, LIMS1, LPAR6, LPL, LYZ, MAP3K5, MARCKS, MFHAS1, MICAL2, MINDY1, MKNK1, MME, MMP11, MYL12A, NBPF10, NCK1, NDUFA5, NFATC3, NID2, NME5, NMU, NPIPB3, NVL, NXN, OAZ1,
OSBPL8, OXA1L, P4HTM, PALLD, PALMD, PDE3B, PDGFC, PEG10, PENK, PHTF2, PICALM, PID1, PIEZO2, PIGR, PIM1, PLAAT3, PLIN1, PPBP, PPM1H, PRDX2, PTCH1, PTGER3, PTGES, PYGL, RAB11FIP1,
RAD23B, RARRES2, RBKS, RBP4, RCHY1, RELN, RFC2, RGS10, RIN2, RNF167, RPL10, RRAGD, RTN2, RXYLT1, S100A6, SAT1, SCNN1A, SEMA3C, SERPINA3, SERPINA5, SERPINE1, SFRP4, SGCE, SGMS1, SKAP2,
SLC1A1, SLC25A37, SLCO4A1, SMCHD1, SOD2, SPINK1, SPON1, SPP1, SQLE, SRC, STEAP1, STK10, STK39, STXBP1, STXBP2, STYXL1, SULF1, TBC1D9, TCEAL9, TCN1, TFPI2, THAP11, THBS1, TIMM22, TIMP4,
TIPARP, TM7SF2, TMEM100, TMT1A, TOX3, TPD52, TRIM2, TXNIP, UGCG, UST, VASP, VAT1, VTCN1, WFS1, WWC1, YME1L1, YTHDF1, ZBTB18, ZBTB20, ZC2HC1A, ZKSCAN1, ZMYND10, ZNF586

Gene list: Sitaxentan
